Gene set: Fenbendazole-375 mg/kg in Corn Oil-Rat-Liver-3d
Species: Rattus norvegicus
Database: Enrichr library DrugMatrix
Set type: genes differentially expressed in rat or human cells and tissues after a compound
Resource: https://ntp.niehs.nih.gov/drugmatrix/

Up-regulated or higher (304):
Rpl10a, Acsm2, Map2k5, Tnfrsf12a, Use1, Slc2a2, Mrps25, Atp5f1d, Fads1, Camk1, Zfp260, Rexo2, Ssr2, Tcp1, Rps6, Ube2b, Atp5pb, Mrps12, Tmem223, Adi1, Fkbp1a, Dynll2, Pttg1ip, Hsd3b7, Myadm,
Psme1, Acp2, Psmc4, Etf1, Vps25, Ubl4a, Hmgn1, RGD1564906, Lsr, Nudt7, Canx, Jun, Tmem14c, Nae1, Furin, Eef2, Txn1, Adprs, Micos10, Slc3a2, Cd14, Vnn1, Hadhb, Grpel1, UGT1A6,
Gars1, Abcc2, Timcc, Psma1, Tubb4b, Hrg, Csad, Ppp2r1b, Pon1, Acads, Chka, Pgk1, Atp6v1c1, Tmem50a, Srsf5, Bola1, Rpl10, Itpa, Acsl3, Ttc1, Selenof, Mrpl9, Depp1, Selenow, Phlda3,
Ces1c, Rhoc, Ctsl, Stradb, Selenbp1, Pnp, Ndel1, Ahcy, Insig2, Tmem205, Cdipt, Retsat, Cops4, Tmed2, Cxcl9, Gpnmb, Gck, Cpq, Serpina3n, Ugdh, Cyb5a, Vps29, Cidea, Sult1e1, Nme1,
Slc22a1, Cyp51, Ephx1, Pdlim1, Decr1, Slc38a2, Nek7, Arpin, Ddx27, Tm4sf4, Fmo5, Rpl6, Plin3, Plpp2, Clu, Bhlhe40, Aig1, Mgmt, Apoa5, Timm13, Akr1a1, Bri3, Rps19, Pkdcc, Pdk4,
Pold4, Btg2, S100a16, Pbld1, Cyp2c22, Acaa1b, Pawr, Gstm1, C1qbp, Klf9, Usp14, Sec22b, Cyp1a1, Comtd1, Macroh2a1, Urah, RGD1561181, Cltc, Acox1, Tacr1, Tprg1l, Ehhadh, Sdcbp, Psmb10, Cdh17,
Cdc42, Mlycd, Usp5, Tuba1b, Psma4, Slc16a1, Bzw1, Nfe2l2, Pfdn1, Diaph1, Sar1b, Ugt2b15, Tat, Tagln2, Minpp1, Ppp1cb, Eif4ebp1, Pnpla2, Nqo1, Cpt2, Hmgcr, Dnpep, Pecr, Psmc2, Gda,
C13h1orf115, Pgrmc1, Ldhal1, Babam2, Nek6, Ldha, Srsf11, Snx3, Adtrp, Atp5mc3, Cycs, Pmpca, Aldh3a2, Acadl, Apoa2, Rbis, Eif5, Psmb7, Cavin3, Herpud1, Acaa2, Nudt21, HSD3B, Pnrc1, Exosc4,
Ttn, Gadd45a, Hmga2, Nedd8, Dram2, Ephx2, Hspe1, Trir, Glod5, Pmvk, Crot, Atp1b1, Acadm, Haao, Hmgcs1, Lamp1, Psmc1, Cept1, Cela1, Ftcd, Acsl4, Ppp2ca, Slc27a2, Tbce, Hspb8,
Emc10, Zfp354a, Il1rap, Psmd3, P4hb, Slc25a10, Atf3, Rab11a, Popdc2, Psma6, Cops9, Spp2, Ndufa5, Dnajb9, Slc25a20, Adora3, Guk1, Plrg1, Snw1, Atp6ap2, Klf6, Rpl23, Mrps33, Tsku, Gstt3,
Abcb6, Rpl12, Pdcd6ip, Timm23, Ywhah, Hnrnpa1, Orm1, Akr1d1, Slc25a3, Cd63, Tmt1a, Arf4, Rbp1, Gamt, Rack1, Cebpa, RGD1563521, Nipsnap3a, Cpt1a, Vdac2, Mrpl17, Pemt, Ccng1, Dstn, Lurap1l,
LOC364802, Enc1, Phb2, Npm1, Hprt1, Sephs2, Creg1, Ap2m1, Mrpl28, Osbpl9, Cldn3, Glyatl2, Acadvl, Hspa8, Mrps23, Gdi2, Akr7a3, Rps15, Mrfap1, Myh9, Tyrobp, Phpt1, Ppm1b, Chkb, Atp5mc2,
Atg101, Wbp2, Tubb5, Gnai3

Down-regulated or lower (296):
A2m, Aadac, Aadat, Abat, Abca8a, Abcc6, Acat1, Acly, Acox2, Acss2, Adh1c, Adhfe1, Agt, Akr1c14, Alad, Alas2, Alb, Aldh6a1, Amfr, Anapc11, Ang, Apcs, Apoa1, Apoc1, Apoe,
As3mt, Asgr1, Asgr2, Atp5f1a, Atp5f1c, Atp5mc1, Atp5mf, Atp5po, Avpr1a, Azgp1, Baat, Bach1, Bckdhb, Bkgd, C1s, C2, C3, C4bpa, C4bpb, C9, Ca3, Carhsp1, Ccdc80, Cd302, Cd74,
Cdc50a, Cdip1, Cdo1, CES5, Cfi, Chmp5, Chpt1, Ciao2a, Cideb, Clpx, Comt, Copz1, Cox7b, Cp, Cpb2, Cpn1, Creld2, Ctsc, Cxcl12, Cxxc5, Cyp1a2, Cyp2a2, Cyp2e1, Cyp3a18, Cyp3a23-3a1,
Cyp4f6, Cyp7a1, Ddc, Dgat2, Dhrs3, Dhtkd1, Dio1, Dnase1l3, Dpys, Echs1, Eci3, Eef1b2, Eef1g, Eif2s2, Eif3h, Enpep, Enpp3, Esd, Etfb, Ethe1, F10, F5, Fabp1, Fads2, Fah,
Fahd2a, Fam120a, Fam162a, Fasn, Fbp1, Fbxo9, Fetub, Fgb, Fgfr2, Fh, Fmo1, Fth1, G0s2, G6pc1, Gabarap, Gbe1, Gc, Gcgr, Gckr, Gjb1, Gk, Gls2, Glul, Gne, Gnmt,
Gnpnat1, Grhpr, Gsta3, Gucy1b2, Hadh, Hal, Hibadh, Hp, Hsbp1, Hsd17b10, Hsd17b2, Hsd17b6, Hspa5, Ibsp, Id2, Idi1, Itih3, Itih4, Ivd, Jade1, Kank1, Kcna2, Kdelr2, Khk, Klkb1,
Kmo, Lcat, Lgals8, Lipc, Lman1, LOC120101643, LOC685548, Lrp1, Ltap1, Luc7l2, Lypla1, Man1a1, Manf, Mat1a, Mdh2, Mgat4b, Mgst1, Mif, Mrpl16, Mrpl41, Mrps35, Mtarc1, Mtarc2, Mvd, Mxd4,
Ndufa3, Ndufb10, Ndufb5, Ndufb7, Ndufs2, Ndufv2, Nfib, Ninj1, Nit1, Nit2, Nme2, Nr0b2, Nrep, Nsdhl, Oaf, Optn, Os9, Osgin1, Otc, Pacc1, Pah, Park7, Pck1, Pdia3, Pfkfb1,
Pgam1, Pgap6, Pklr, Plaat3, Plbd1, Pc, Pon2, Ppa1, Ppp1r3c, Prkd3, Prodh1, Prodh2, Prph, Psmb4, Pts, Pxmp2, Rarres2, Rcl1, Reep6, RGD1309362, RGD1565157, RGD1565889, Rida, Rnase4, Rnaset2,
Rnls, Rpl29, Rpl32, Rpl35a, Rpl39, Rps11, Rps17, Rps20, Rps3a, Rps8, Rrbp1, Scp2, Sdc2, Sdhb, Sdhd, Selenop, Serpina10, Serpina3c, Serpina3m, Serpind1, Serping1, Sert1, Slc10a1, Slc19a2, Slc37a4,
Slc38a4, Slco2b1, Slpi, Smad5, Smim14, Smpd1, Snrnp25, Sod1, Son, Sparc, Sqor, Srd5a1, Ssr3, St3gal6, Stac3, Stard10, Stt3b, Sult1a1, SULT1C1, Sult2a1, Syvn1, Tgoln2, Thnsl2, Tm9sf2, Tmbim6,
Tmed7, Tmem150a, Tmem176a, Tmem183a, Tmem256, Tpcn1, Tpsb2, Tpt1, Tsc22d1, Tspan31, Tst, Ugp2, Unc5a, Upb1, Uqcrh, Vegfa, Vkorc1, Vtn, Wbp1l, Ybx1, Zfp36l1
